Gene set: BRD-K66084396
Species: Homo sapiens
Database: Harmonizome dataset LINCS L1000 CMAP Chemical Perturbation Consensus Signatures
Set type: small molecule perturbation
Association: gene-small molecule associations by differential expression of gene following small molecule perturbation
Measurement: gene expression by L1000 assay

Decreased expression (2):
- RPS6 (ribosomal protein S6)
- VPREB3 (V-set pre-B cell surrogate light chain 3)
